Set: Dsrna-Sting-Interferon Potentiates Pd-1 Check-Point GSE146076 1
Species: Mus musculus
Database: Enrichr library RNAseq Automatic GEO Signatures Mouse
Study: GSE146076
Set type: genes differentially expressed between conditions of a GEO RNA-seq study

Up-regulated or higher (250):
2310009B15Rik, 2700099C18Rik, 4930523C07Rik, Ace, Acsbg1, Adam8, Adgre5, Adgrf4, Adgrg1, Adgrl1, Adissp, Afap1l1, Ankk1, Aoc2, Aox1, Ap3s1, Arhgap22, Arhgef19, Arhgef25, Asah2, Atf3, Atp11b, B4galt2, BC064078, Bmp2,
Bmp7, Bnip2, Btbd2, CAAA01147332.1, Capg, Cbx6, Cdk16, Cdt1, Cenpe, Cep250, Cfap20dc, Chml, Cib2, Clca3b, Cldn7, Col4a5, Coro2a, Coro6, Cox7a2l, Crlf2, Csf2ra, Dlg4, Dusp1, Dusp18, E2f1,
E2f8, Eci2, Eef1b2, Eef1g, Eef2, Eif4g3, Eif5, Ell3, Eml1, Eno1b, Epb41l1, Epn2, Erdr1x, Espn, Fam187b, Fanca, Fbp2, Fbxo9, Fermt1, Fgfr3, Flot1, Fmo1, Fos, Fosb, Foxm1,
Fut2, Fxyd5, Fzd4, Gadd45g, Gfra4, Gipc2, Glb1, Gm14137, Gm15427, Gm15500, Gm20605, Gm5641, Gm9892, Gprc5b, Gps2, H2ac13, H3c1, Hdac7, Hipk4, Hmgcll1, Hnrnpr, Hook2, Hr, Hspa4l, Dap,
Ica1, Id1, Id2, Ier5l, Igsf9, Il3ra, Impdh2, Ing1, Itga3, Jag2, Elk3, Klhl5, Krt87, L1cam, Lamb1, Lamb2, Lig1, Lrrc3, Lrrc75a, Ltbp4, Maged2, Map3k10, Mapk11, Mboat2, Mid2,
Mmp28, Mms22l, Mpdz, Mta3, Mvb12b, Mybl2, Nbdy, Neil3, Neurl1b, Nexn, Ngef, Nipal2, Nnt, Noct, Nop53, Notum, Npr1, Nptxr, Nr4a1, Nyap1, Ociad2, Odf2, Id3, Or2y7, Osbpl10,
Osgin1, Osr2, Pabpc1, Padi3, Palb2, Papss1, Parva, Paxip1, Pcgf3, Pcyt1b, Pdlim7, Phldb1, Pi15, Pias3, Pim1, Pkn3, Plekhg2, Plxnd1, Pnn, Mbp, Prkcg, Prune2, Ptms, Ptprs, Pxdc1,
Pxdn, Pygl, Raet1e, Ranbp17, Rassf7, Rbp1, Rcor2, Rhbdl2, Zfp36, Rpl17, Rpl28, Rps12-ps3, Rps19, Rps28, Rrm2, Rsrp1, Samd14, Scrib, Sema3f, Sema4c, Septin5, Sgms2, Sgsm1, Sirpa, Slc15a2,
Slc25a24, Slc38a6, Slc6a6, Slc9a5, Smad3, Smad6, Socs3, Sorcs2, Xdh, Sox12, Spef1, Spopl, Rp2, Stx2, Surf1, Taf1d, Tcaf2, Tedc1, Tent2, Tex26, Tgfa, Tgif2, Tial1, Tmem158, Tmem63c,
Tmie, Tnni2, Tpm2, Trim16, Trp53i11, Ttc39a, Ttc6, Ttll7, Ube2m, Ubr3, Uqcc5, Usp43, Usp45, Vasp, Vstm5, Wif1, Wnt4, Wtip, Xrcc1, Zdhhc20, Zfand5, Zfas1, Zfp395, Zfp414, Zhx3

Down-regulated or lower (250):
Acss2, Acta2, Adar, Adh7, Aen, Ak1, Aldh1a1, Alox12e, Apol9a, Apol9b, Arg1, Asb13, Atp6v1c2, B2m, BB114814, Bid, Bst2, C330018D20Rik, Cbs, Ccl20, Ccn2, Ccng1, Ccpg1, Cep15, Ces2b,
Ces2e, Cgnl1, Champ1, Chid1, Clca1, Clca3a2, Cldn2, Clu, Cmpk2, Cmtr1, Col4a1, Coq8a, Ctsa, Cxcl1, Cxcl10, Cxcl3, Cxcl5, Cyp27a1, Cyp4v3, Dcn, Ddx60, Depp1, Dhx58, Gpt, Dtx3l,
Eda2r, Edn1, Eif2ak2, Eif2b2, Entpd8, Erap1, Exoc4, Fads2b, Frmd4a, Gas6, Gbp2, Gbp3, Gbp7, Gbp9, Gdf15, Gm15280, Gm94, Gpnmb, Gsdmc2, Gsdmc3, Gss, Gsto1, H2-D1, H2-K1, H2-K2,
H2-T22, H2-T23, Herc6, Hsf2bp, Ifi202b, Ifi204, Ifi27, Ifi27l2a, Ifi35, Ifi44, Ifi47, Ifih1, Ifit1, Ifit1bl1, Ifit2, Ifit3, Ifit3b, Ifitm1, Igfbp5, Igtp, Iigp1, Il18, Il20rb, Ints4, Irf7,
Irf9, Irgm1, Irgm2, Isg15, Kank4, Kctd14, Kit, Krt1, Krt10, Krt13, Krt14, Krt16, Krt17, Krt23, Krt4, Krt5, Krt79, Lancl1, Ldhb, Lgals3bp, Lgals7, Lgals9, Lrtm3, Ly6a, Ly6d,
Ly6e, Lypd8l, Map6, Mapre2, Mcam, Mmaa, Mmp20, Mmp7, Moxd1, Mreg, Mroh4, Mrpl41, Msln, Mx1, Mx2, Nmi, Nkx3-1, Nlrc5, Nsun3, Nupr1, Oas1a, Oas1g, Oas2, Oas3, Oasl1,
Oasl2, Ogfr, Oma1, Omp, Parp10, Parp12, Parp14, Parp9, Pdxk, Pgap6, Phf11d, Pigr, Plet1, Pltp, Pmm1, Pnp, Pnpo, Porcn, Ppbp, Prnp, Prps1l3, Prr9, Psca, Psmb9, Ptp4a3,
Rad9b, Rasl11a, Rbm15, Reep5, Resf1, Rigi, Rnase4, Rnf213, Robo3, RP24-560O24.2, Rsad2, Rtp4, S100g, Samd9l, Scgb1a1, Selenop, Serpinb2, Serpinb6b, Serpinb9, Serpine2, Siral2, Slc16a13, Gda, Slc40a1, Slc52a2,
Slfn2, Smarca2, Smim8, Sp100, Spon2, Sprr2a1, Sprr2a2, Sprr2a3, St3gal4, Stat1, Stat2, Sult1c2, Synm, Tap1, Tap2, Tapbp, Tent5c, Tgm2, Tgtp1, Thbs1, Thumpd3, Timp3, Tmem176a, Tmem176b, Tmem209,
Tnc, Tnfsf13, Tnxb, Tom1, Tor3a, Trim12c, Trim21, Trim25, Trim34a, Trim34b, Uba7, Ube2l6, Ugt1a6a, Ugt2b34, Upk3a, Uros, Usp18, Vmn1r-ps128, Vnn1, Vnn3, Vsnl1, Wfdc12, Xaf1, Zbp1, Zc2hc1c
